Met activemutant mouse GSE11319 sample 2004
Mus musculus, Enrichr library Gene Perturbations from GEO

Study: GSE11319
Set type: genes differentially expressed after knockdown, knockout, mutation or overexpression of the named gene
Resource: http://www.ncbi.nlm.nih.gov/geo/

Up-regulated or higher (273):
Cldn7, Magoh, Mcm6, Cd44, Cdca4, Ublcp1, Jpt2, Arhgap19, Foxm1, Ska1, Cdhr5, Ncapg2, Pbk, Tcof1, Ddx39a, Dcps, Blm, Anxa1, Dtl, D130019J16Rik, Rnf220, Dlgap5, Rpa3, Hspd1, Bora,
Cpne1, LOC100043855, Chaf1b, Prim1, Plac9, Ttk, Gja4, Dek, Clspn, Bub1, Cbx3, Chek1, Dbf4, Pdcd2l, Bex1, Ube2t, Gata1, Setd1a, Zbed3, LOC100039191, Rps6ka6, Gsto1, Cenpo, Selenoh, Gas2l3,
Rpa2, Adgre5, Nuf2, Hmgb2, Col2a1, Upp1, C87499, Tagln2, Hirip3, Nek2, Kif2c, Exosc8, Aif1l, Troap, BC053393, Cdca2, Usp37, Snrpa1, Mcm7, Snx29, Tipin, Anln, Tmed2, BC005512, Sinhcaf,
Prmt8, Parn, Pcbp4, Pold1, Tfrc, DEFCR3, Pum3, Slc38a4, Gsta4, Camta1, Cdca5, Tmpo, Slc6a6, Uchl1, BC035044, Hoxb3, Dab1, Asxl1, Tubb6, Tm4sf1, Rangrf, Gm8234, Lmnb1, Naa15, Usp29,
Rrm1, Cdk1, Wdhd1, Hcfc2, Kif18a, Hnrnpdl, Fanca, Wt1, Nt5dc2, Grk3, Rasl2-9, SIP1, Dusp9, Ssrp1, Vrk1, Nusap1, Txnrd1, Nes, Dgcr8, Gpc3, Tex30, Ahctf1, Runx2, Kcne3, Mdk,
Spag5, Cdc20, Cenpf, Ccnf, Sms, LOC552907, Tcerg1, Prc1, Stk3, Cep55, Plk1, Ncaph, Hmga2, Apcdd1, Tacc3, Haus4, Tshz1, Ube2c, Chaf1a, Smc4, Hmgb3, Top2a, Plk4, Anxa3, Heyl,
Aspm, Polr1a, Nsmce4a, E030022I16Rik, Smg5, Cdc25c, Sgo1, Cenph, Birc5, Mybl2, Khsrp, Nasp, Tppp3, Armcx4, Aurkb, Heatr1, Tnnt1, Smc2, Tshz2, Bub1b, Slc2a4, Ndc80, Isyna1, AI427122, Noc2l,
E2f7, Mcc, Crim1, Aurka, Hnrnpd, Fbl, E2f8, Ezh2, Trmt1, Npm3, D3Ertd207e, Tmprss2, Ran, Zfp9, Cox16, Zfp143, Noc4l, Coro1c, Mcm3, Ddx3x, Apex1, Haus6, Set, Aarsd1, Tpm4,
D1Ertd811e, Pold2, 2700099C18Rik, Stil, Mybbp1a, Xpo1, Fxyd6, Pmf1, Kif23, Kif14, Dctpp1, Atp1b2, Fzr1, Hspe1, Exo1, Rrm2, Mylpf, Usp1, Ckap5, Lig1, Cks2, Cip2a, Orc6, Lin54, Pclaf,
Gata4, Taf7, Espl1, Esd, Cse1l, Bach2, AU021092, Dhfr, Cenpn, Chlsn, Ctdp1, Mcm2, Eif6, Mcm5, Srm, Incenp, Rad51, Ranbp1, Hmgn2, Xrcc1, Tk1, Shcbp1, Hmga1, Kpna2, Racgap1,
Id3, Rad21, Hells, Ccnb2, Paics, Ptprf, H2az1, Spock2, 6430706D22Rik, Slc2a3, Elf3, Ppa1, Gfra1, Hunk, Hpn, Cenpa, Stmn1, Pcf11, Cdca8, Ccnb1, Alyref, Fhl2, Kif22

Down-regulated or lower (327):
2210408F21Rik, 4930406D14Rik, 8030402F09Rik, A630039O03Rik, A730082K24Rik, AA407331, Abca3, Abhd12, Acaa2, Acadvl, Ackr3, Acot7, Acot9, Adam8, Adgra1, Adm, Adprh, Adrb2, AF085738, Agpat5, Agtr2, AI413331, Alas2, Alb, Aldh1a1,
Aldob, Alox5ap, Anxa4, Apoa1, App, Arap1, Arap2, Arhgef28, Dok1, Arxes2, Astl, Atp9a, AU018552, Bace1, BC011248, BC031353, BC057552, Bcl2l1, Bsg, Bst2, Btg2, C1qa, C1qb, C1qc, C1qtnf5,
C1ra, C330018D20Rik, C77713, C78242, C86942, C87583, Castor1, Cbr2, Ccdc122, Ccdc80, Ccnd2, Ccpg1, Ccs, Cd200, Cd55, Cd81, Cdh1, Cdk18, Cdk8, Cdo1, Cemip, Chpf, Chst11, Ciao2b, Cish,
Clstn1, Cog8, Col1a2, Col3a1, Col5a2, Col6a2, Commd9, Coq8a, Cpeb2, Crip1, Crip2, Cst3, Ctsb, Ctsc, Ctsd, Ctsh, Ctsl, Ctsz, Cux1, Cyb5a, Cyb5r3, Cybb, D10Ertd140e, D14Ertd426e, D17Ertd763e,
D4Ertd100e, D7Ertd481e, Dcn, Dcxr, Depdc7, Disp1, Dkk3, Dph2, Dpp7, DXErtd770e, Dysf, Echdc1, Ecm1, Efhd2, Egr1, Ehd4, Eid1, Eif2s3y, Ell2, Entpd4, Entpd5, Ephx1, Eprn, Ero1a, Etv5,
Exoc8, F11r, Fah, Fam107a, Fam234a, Fcer1g, Fcgbp, Fcgr1, Fcgrt, Fech, Fkbp9, Foxo1, Fth1, G370120E05Rik, Gatm, Gdap1, Ghdc, Gja1, Gjb3, Glb1, Glrx, Gltp, Gm2a, Gmpr, Gpx3,
Grina, Gsn, Gss, Gyg1, H2-K1, H4c17, Haus8, Hba-a1, Hbb-b1, Hbb-b2, Hddc3, Hdhd3, Hmox1, Hnrnph1, Ifitm3, Igf1, Igfbp3, Il11ra1, Il6st, Imp4, Ints6, Irf8, Irs3, Isca1, Itgb5,
Itm2a, Itm2b, Itm2c, Mpp1, Klhl42, Krt7, Laptm4a, Laptm5, Lcp2, Lgmn, Lilrb4b, LOC100041151, LOC100041179, LOC236604, LOC402769, Lpcat3, Lpl, Lrpap1, Ltn1, Lxn, Ly6a, Ly6e, Lynx1, Lyz2, Mad2l1,
Maged2, Malat1, Man2b1, Map1lc3a, Mapk13, Matn2, Mdm2, Med21, Mfap4, Mfge8, Mgp, Mmp23, Mrpl32, Msrb1, Mt1, Mt2, Psap, Mtch1, Mttp, Mtus1, Mvp, Mxd4, Myd88, Nabp1, Naglu, Ndrg2,
Neat1, Nectin1, Nfix, Npepl1, Nrbp2, Nrep, Nt5dc1, Nucb2, Nupr1, Oxsm, P2rx4, P4ha1, Pbxip1, Pcolce, Pcyox1, Pde7a, Pdia5, Pdk1, Pdlim2, Pdrg1, Pid1, Pip4p1, Pisd, Pisd-ps3, Pla2g15,
Plaat3, Plac8, Plin2, Plpp3, Pon3, Ppbp, Ppp1r3b, Prex2, Prl2a1, Prnp, Cap1, Pskh1, Ptger4, Ptp4a3, Ptpn6, Pttg1ip, Rabgap1, Rcn3, Rflnb, Rgs2, Rigi, Rnf13, Rnf215, Rps27l, Rspo2,
Selenom, Selenop, Selenow, Sema3f, Sephs1, Serinc3, Serpina3g, Serpinf1, Setd1b, Sgk1, Spp1, Sh2d4a, Slc12a4, Slc20a1, Slc22a17, Slc22a7, Slc27a4, Slc30a4, Slc31a2, Slc48a1, Sqor, Srp14, Stard10, Stx17, Tapbp,
Tcea3, Tgfbr2, Tgm2, Tgtp2, Timp2, Tle5, Tmbim4, Tmbim6, Tmed9, Tmem176a, Tmem45a, Tmem64, Tmsb10, Lcp1, Tprn, Trim46, Tvp23b, Txnip, Vcan, Vkorc1, Vnn1, Vsir, Wdr81, Wipi1, Ypel3,
Ypel5
